Gene list: BF-94-NX85_1uM
Species: Homo sapiens
Database: Harmonizome dataset NIBR DRUG-seq U2OS MoA Box Gene Expression Profiles
Description: Dose=1uM, Ipatasertib, AKT inhibitor targeting AKT1, AKT2, AKT3 (Novartis, 24788740)
Link: https://pubchem.ncbi.nlm.nih.gov/compound/24788740
Set type: drug perturbation
Association: gene-drug perturbation associations by differential expression of gene following drug perturbation
Measurement: gene expression by RNA-seq

Increased expression (40):
RPS11 RPS9 C12orf57 RPL18A C19orf33 RPL18 TIMP1 RPL28 RPS15 LGALS1 COX4I1 NDUFA11 RPS5 EIF6 TMEM258 COX6B1 FAU RPL30 RPLP1 UBA52 MT2A SELENOM PTRHD1 COX5B RPLP2
MZT2A RPS16 CST3 RPL36 SERF2 LSM7 PHPT1 ELOB ARPC4-TTLL3 PFDN5 RPS29 RPL37 SSR4 INTS11 RPS3

Decreased expression (40):
- BCL2L2-PABPN1 (BCL2L2-PABPN1 readthrough)
- EPB41L3 (erythrocyte membrane protein band 4.1 like 3)
- ANAPC13 (anaphase promoting complex subunit 13)
- GLS2 (glutaminase 2)
- GINS4 (GINS complex subunit 4)
- YBX3 (Y-box binding protein 3)
- SLC25A21 (solute carrier family 25 member 21)
- FZD5 (frizzled class receptor 5)
- SRSF4 (serine and arginine rich splicing factor 4)
- RDX (radixin)
- VPS35 (VPS35 retromer complex component)
- CCDC85C (coiled-coil domain containing 85C)
- CYB5B (cytochrome b5 type B)
- HNRNPA2B1 (heterogeneous nuclear ribonucleoprotein A2/B1)
- FGF11 (fibroblast growth factor 11)
- S100A10 (S100 calcium binding protein A10)
- MBD6 (methyl-CpG binding domain protein 6)
- SLC7A6 (solute carrier family 7 member 6)
- DLGAP3 (DLG associated protein 3)
- COQ2 (coenzyme Q2, polyprenyltransferase)
- STX16 (syntaxin 16)
- RSRC1 (arginine and serine rich coiled-coil 1)
- HUWE1 (HECT, UBA and WWE domain containing E3 ubiquitin protein ligase 1)
- FAM120B (family with sequence similarity 120 member B)
- GOPC (golgi associated PDZ and coiled-coil motif containing)
- UPK3BL1 (uroplakin 3B like 1)
- PRKCA (protein kinase C alpha)
- TMEM126B (transmembrane protein 126B)
- MED10 (mediator complex subunit 10)
- NOAZFP (nucleolar atypical zinc finger)
- IPO11 (importin 11)
- TYW2 (tRNA wybutosine-synthesizing protein 2)
- DDIT4 (DNA damage inducible transcript 4)
- CNEP1R1 (CTD nuclear envelope phosphatase 1 regulatory subunit 1)
- DENR (density regulated re-initiation and release factor)
- TUT4 (terminal uridylyl transferase 4)
- ANAPC7 (anaphase promoting complex subunit 7)
- JPT1 (Jupiter microtubule associated homolog 1)
- ZHX1 (zinc fingers and homeoboxes 1)
- LIN28A (lin-28 RNA binding posttranscriptional regulator A)
